# Genes Up-Regulated In PC12 Htt-Q74 Vs PC12 Htt-Q23 Upon 24 H Of Induction PMID28499347

Organism: Mus musculus
Source: Enrichr library HDSigDB Mouse 2021
Set type: gene signatures collected for Huntington's disease research
Resource: https://www.hdinhd.org/

Genes (13):
Htra4, Tm4sf19, Serpinf1, Tpsb2, As3mt, Rhpn1, Cyb561d1, Gprc5c, Tex101, Tekt2, Ascl2, Atf7ip, Ntsr2

Study: PMID:28499347
